Organism: Homo sapiens
Source: Harmonizome dataset LINCS L1000 CMAP Chemical Perturbation Consensus Signatures
Set type: small molecule perturbation
Association: gene-small molecule associations by differential expression of gene following small molecule perturbation
Measurement: gene expression by L1000 assay

Increased expression (50):
- TLR4 (toll like receptor 4)
- STAT5B (signal transducer and activator of transcription 5B)
- TGFB3 (transforming growth factor beta 3)
- DNTTIP2 (deoxynucleotidyltransferase terminal interacting protein 2)
- COL8A2 (collagen type VIII alpha 2 chain)
- PAICS (phosphoribosylaminoimidazole carboxylase and phosphoribosylaminoimidazolesuccinocarboxamide synthase)
- ADGRE1 (adhesion G protein-coupled receptor E1)
- SYNGR3 (synaptogyrin 3)
- TIMELESS (timeless circadian regulator)
- CLTC (clathrin heavy chain)
- TTPA (alpha tocopherol transfer protein)
- MEGF9 (multiple EGF like domains 9)
- LUZP2 (leucine zipper protein 2)
- ADNP2 (ADNP homeobox 2)
- HABP4 (hyaluronan binding protein 4)
- TNFRSF1A (TNF receptor superfamily member 1A)
- GNB3 (G protein subunit beta 3)
- IKZF1 (IKAROS family zinc finger 1)
- CR1 (complement C3b/C4b receptor 1 (Knops blood group))
- LRP1 (LDL receptor related protein 1)
- TMPRSS11D (transmembrane serine protease 11D)
- WDR19 (WD repeat domain 19)
- CORO1A (coronin 1A)
- TNS3 (tensin 3)
- DMXL2 (Dmx like 2)
- RBFA (ribosome binding factor A)
- TLR8 (toll like receptor 8)
- CLU (clusterin)
- ALDH4A1 (aldehyde dehydrogenase 4 family member A1)
- FGFR3 (fibroblast growth factor receptor 3)
- DHX15 (DEAH-box helicase 15)
- SPOCK1 (SPARC (osteonectin), cwcv and kazal like domains proteoglycan 1)
- PHKG2 (phosphorylase kinase catalytic subunit gamma 2)
- CTIF (cap binding complex dependent translation initiation factor)
- NINJ2 (ninjurin 2)
- CNTLN (centlein)
- ITSN1 (intersectin 1)
- PRDX1 (peroxiredoxin 1)
- IFT81 (intraflagellar transport 81)
- DRAM1 (DNA damage regulated autophagy modulator 1)
- MT4 (metallothionein 4)
- ZFAND5 (zinc finger AN1-type containing 5)
- DENND5A (DENN domain containing 5A)
- NME1 (NME/NM23 nucleoside diphosphate kinase 1)
- MST1 (macrophage stimulating 1)
- WEE1 (WEE1 G2 checkpoint kinase)
- IL17RB (interleukin 17 receptor B)
- LILRB4 (leukocyte immunoglobulin like receptor B4)
- SLC35H1 (solute carrier family 35 member H1)
- RAP2C (RAP2C, member of RAS oncogene family)

Decreased expression (51):
SLC27A3, HS2ST1, MEF2C, NCALD, NENF, TBP, MYOZ2, MYOM2, POPDC2, PTH2R, ASPM, FBXW7, CASQ2, EGF, TCF21, KCNV1, SP140L, LDB3, GABRG3, FABP3, NRTN, CALCR, FRZB, LDB1, KRT75,
NSA2, NPY, MYOT, HSPB3, FABP6, PRKAG2, DEFA5, VIP, EPHA3, ACTN2, MYEF2, SCN3B, VIPR1, CAMK2G, ARMH3, ZBTB32, EIF4G1, ARMCX6, SRPK3, ENPEP, TNNT2, ITIH5, C21orf91, WASF1, CCNB1,
LHX6

Gene list: BRD-K99856384
